Organism: Mus musculus
Source: Enrichr library HDSigDB Mouse 2021
Set type: gene signatures collected for Huntington's disease research
Resource: https://www.hdinhd.org/

Genes (186):
Aldh9a1, Ammecr1, Ano6, Apoo, Apool, Arl2bp, Armcx6, Aste1, Atp11c, Atp6v1e2, Bcap31, Bclaf3, C1galt1c1, Calca, Ccnq, Cdk16, Cgnl1, Chic1, Chrdl1, Clcn4, Cmc4, Cpne3, Cr1l, Ctps2, Ctsb,
Cyld, Dcaf12l1, Dcaf12l2, Dlg3, Dnajc15, Ecrg4, Eif1ax, Elf4, Ell2, Enah, Eola1, Ercc6l, Esd, Fam199x, Fam3a, Fam50a, Fem1a, Fhl1, Fkbp1a, Fundc2, Gdf11, Gdi1, Gemin8, Gla, Gpm6b,
Gpn2, Gspt2, Hsd17b10, Iah1, Idh3g, Ids, Igsf1, Itgb1bp1, Jade3, Klf7, Klhdc10, Klhdc7a, Klhl34, Kti12, Lage3, Lamp2, Lamp3, Lrat, Magt1, Maneal, Map9, Mbd3, Mcts1, Mecp2, Med14,
Meg3, Megf8, Mettl21a, Mia2, Mid2, Mmgt1, Morf4l2, Mospd1, Mospd2, Mrps10, Mtcp1, Mtm1, Mtmr1, Nap1l3, Nap1l5, Nbdy, Ndufb11b, Nexn, Nhs, Nkap, Npffr2, Nqo2, Ntpcr, Ocrl, Ofd1,
Olfml3, Patj, Pcdhb2, Pcsk5, Pcsk9, Pdcd6, Pdha1, Pdha2, Pdk3, Pdp1, Pdss2, Pdzd11, Pex6, Phf6, Phka2, Phospho2, Pin4, Pir, Ppp1r15a, Prdx4, Prickle1, Prkx, Psmd10, Ptchd1, Pxmp4,
Qdpr, Rab39b, Rap2c, Raph1, Rasef, Rbmx2, Rhod, Rln1, Rnf128, Rp2, Rpl10-ps3, Rpl10l, Rpl36a, Rpl36al, Rps6ka3, Rragc, Rrp7a, Rtl8a, Sat1, Scml2, Setd3, Sh3kbp1, Slc10a3, Slc16a2, Slc2a3,
Slc35a2, Slc39a4, Smim3, Sohlh2, Ssr4, Stag2, Steap2, Tab3, Tceal1, Tceal9, Tfe3, Thoc2l, Tln1, Tmem164, Trappc3, Tsc22d2, Ttc32, Ube2a, Ube2q1, Ubl4a, Upf3b, Usp11, Usp36, Usp9x, Usp9y,
Vamp7, Vbp1, Wdr90, Xiap, Xk, Yipf6, Zdhhc9, Zfx, Zmat1, Zp3, Zxdb

Gene set: Genes Down-Regulated In Expression In VUB01 Vs VUB03 hESCs GSE7179
Study: GSE7179
